Organism: Homo sapiens
Source: Enrichr library LINCS L1000 Chem Pert
Set type: genes differentially expressed after treatment with a drug or compound
Resource: https://clue.io/

Up-regulated or higher (69):
IGHM, CD81, ANKRD12, BRD3OS, EP300, CFAP45, RTN3, DLGAP1, EP400, CBFA2T2, CCL8, KCTD5, GMNN, NOTCH1, DSG2, ERAP1, HLTF, ALPG, HHLA1, CD24, BBS4, JUN, CHRDL1, HSPA1L, CA12,
RERE, NR4A3, TANC2, ABCC8, HNRNPA3, LSM14A, PHKA1, TNFRSF11B, NAXD, HEBP1, CIAPIN1, ANO3, IFT81, CLN3, IL16, AKAP9, GNPAT, HMBS, ANAPC5, ABL1, PTGDR, CDC14A, IFNGR1, CEP104, ATAD2,
KRT19P2, GTF2E2, CACYBP, MARS1, PRDM16, ARHGAP11A, DLGAP4, GNB5, APOOL, EIF3M, ARHGAP28, GPR12, ATP2A3, DPT, GHR, CPSF7, TG, GMFB, BATF

Down-regulated or lower (33):
- CD7 (CD7 molecule)
- CSTF1 (cleavage stimulation factor subunit 1)
- GAPVD1 (GTPase activating protein and VPS9 domains 1)
- CPOX (coproporphyrinogen oxidase)
- COL8A1 (collagen type VIII alpha 1 chain)
- FGA (fibrinogen alpha chain)
- HHEX (hematopoietically expressed homeobox)
- PUM2 (pumilio RNA binding family member 2)
- RPP38 (ribonuclease P/MRP subunit p38)
- DHRS2 (dehydrogenase/reductase 2)
- CYLD (CYLD lysine 63 deubiquitinase)
- C6orf62 (chromosome 6 open reading frame 62)
- NOP14-AS1 (NOP14 antisense RNA 1)
- COMT (catechol-O-methyltransferase)
- FDFT1 (farnesyl-diphosphate farnesyltransferase 1)
- SLC35F2 (solute carrier family 35 member F2)
- ABCA5 (ATP binding cassette subfamily A member 5)
- GABRR2 (gamma-aminobutyric acid type A receptor subunit rho2)
- ZNF862 (zinc finger protein 862)
- CASP2 (caspase 2)
- PRB1 (proline rich protein BstNI subfamily 1)
- DCPS (decapping enzyme, scavenger)
- ADCK2 (aarF domain containing kinase 2)
- CTSD (cathepsin D)
- HADHB (hydroxyacyl-CoA dehydrogenase trifunctional multienzyme complex subunit beta)
- ESRP2 (epithelial splicing regulatory protein 2)
- KNL1 (kinetochore scaffold 1)
- IFNA14 (interferon alpha 14)
- ETHE1 (ETHE1 persulfide dioxygenase)
- ATXN7L1 (ataxin 7 like 1)
- CCDC33 (coiled-coil domain containing 33)
- GCAT (glycine C-acetyltransferase)
- FKBP1A (FKBP prolyl isomerase 1A)

Gene set: CPC017 A549 24H-gbr 13069 dihydrochloride-10.0
